NDUFAB1
Homo sapiens, Harmonizome dataset LINCS L1000 CMAP CRISPR Knockout Consensus Signatures

NADH dehydrogenase (ubiquinone) 1, alpha/beta subcomplex, 1, 8kDa.  (NCBI Entrez Gene Database, 4706)

Link: https://ncbi.nlm.nih.gov/gene/4706
Set type: gene perturbation
Association: gene-gene associations by differential expression of gene A following perturbation of gene B
Measurement: gene expression by L1000 assay

Increased expression (250):
NTS, SFRP1, CXCL9, BEX1, HOXC6, HK2, AKR1C3, EIF2S3, CXCL13, MAOA, CA2, SELENOP, CXCL10, NRN1, ESD, COG5, CTNNAL1, COL4A5, RAD23B, HACD3, SH3BGRL, SLC16A1, ATP11B, TBC1D9B, COL4A6,
TFF1, ASNS, SDC2, ALDH1A2, EGR2, STC2, PCDH9, SRC, ITGA6, ITM2A, SPINK1, TGIF1, PRKCB, ENPP2, MMP12, PLCB1, TCF4, NPY1R, TWF1, PSAT1, TMEM135, TMX4, IMPA1, COL15A1, UAP1,
HSPA13, RSL24D1, PTGER3, PDGFA, CDCA4, DCSTAMP, SHTN1, TLK2, EDN3, ATF4, CPE, COL6A3, CDC20, ARID5B, CLDND1, RGS5, HMG20B, CD69, STEAP1, SLC7A1, RAB32, NUDT11, CSRP3, TSPAN6, PGAM1,
CCNA1, SEMA3C, SLC35G2, TLE4, GSTT1, UBE2S, ACTB, SLC2A3, ADCY1, EGR3, KATNA1, HSD11B1, COL6A1, CCNB1, LEF1, SLC6A8, PRAME, MKNK1, UCHL1, DUOX2, ACKR3, BSG, ADAMTS5, SLC38A1, GALNT7,
NR1H3, ADAMTS1, NTRK2, CEP15, CTSV, CAV1, TAP1, ME2, HHEX, SLC39A6, GABRE, TNC, AK4, NBEA, ADM, DNTT, IGFBP5, NDN, SLC7A7, CCDC90B, HYOU1, PFN2, SNHG32, DMAC2L, SUCLA2,
DPP8, DNAJB6, CTSC, PJA2, TADA2A, POLG2, MEOX2, CGRRF1, FLNB, NUP107, HNRNPL, UBA2, GTF3A, MMP9, NCK1, HSD17B4, RHOH, RNF130, ADIPOQ, CEP55, KPNA2, FN1, PTHLH, ZDHHC6, SPART,
CST1, TPM4, TMEFF1, EFNA5, VDAC1, ANXA1, PLAUR, NPC1, TARS1, PAK2, MPHOSPH8, PAX6, GRB7, IGFBP6, IPO5, PSMD10, PRNP, GPR37, FGL2, GSTZ1, ADA, GLUD2, CD320, CCNA2, CLMN,
NMT2, SH3GL3, SPON2, GTF2H2B, SOD2, PTP4A2, IL13RA2, LARS1, TENM1, HIRA, MMP2, ANXA5, RNF14, MELK, SMAD2, IGF2BP3, KCNJ16, ACVR1B, CSGALNACT2, PPP1CC, ZMYM2, TNKS2, PDGFC, DZIP1, ZFYVE16,
COL3A1, DERA, PLTP, EZH2, DIO2, ARHGEF6, SEPTIN10, CD2, FBXO5, CST4, CDKN3, TMEM106B, CTSZ, IFNGR1, GATA3, CALB2, EPS8, RGS4, PRKACB, RCN2, CITED1, CHN1, FABP5, COL1A2, CHMP2B,
PTBP2, OLFM1, NPM3, PDIA3, SHOC2, CCL4, CCNC, MRPL39, NOTCH3, ELOVL2, LDOC1, PPARG, NPM1, SLC26A3, MAB21L1, CAV2, METTL5, EVL, CXCR4, EFCAB11, SSR3, MTREX, EFEMP1, PTP4A1, SLC7A5

Decreased expression (248):
LCN2, HSPA1A, SLPI, CYP4B1, SCGB2A1, COL11A1, VAMP8, CHST15, CRISP3, LAPTM4B, CEACAM6, MALL, FOLR1, STK10, ST6GALNAC2, SCGB1D2, ZNF395, PAPSS2, SCGB2A2, GAS6, QPRT, ASS1, DHCR24, MLPH, SFRP4,
EPCAM, PDZK1IP1, SDC1, AQP3, KRT19, BAG3, MSLN, AK1, KRT15, PRG2, COQ8A, CYB5R1, SLC2A10, MB, ISG15, EMP2, AGT, MICAL2, PEG10, EXPH5, SCNN1A, TNNC1, BBOX1, KAZN, ADCY9,
TNNT1, C4BPA, FAM107A, CYP2B6, CFB, TENT5A, NBL1, DENND2D, SERPINH1, SYBU, PLLP, IDH2, MX1, ADGRG2, MEF2C, SFTPD, COL10A1, SLC15A2, MGST2, SCGB1A1, MARCKS, AZGP1, DDAH1, CACNA2D2, HSPA6,
PLK2, HP, PPP1R3C, ASRGL1, SMAD3, ATP7A, RRAGD, LGMN, ARHGDIB, HSPB8, COMP, DACH1, LPCAT1, TMC5, H2BC12, SPON1, TPPP3, MGLL, INHBA, EPHX1, BGN, ATP10A, MYL1, SPOCK2, SEL1L3,
ALDH3A2, CASP10, LRRC15, TFR2, FCN3, MRPS2, SFTPC, CCN2, HOPX, TTC39A, RGS1, REEP1, SOX9, COA3, DNAJB1, WIPI1, RABGAP1L, KLK11, S100A8, MT1E, RARRES2, IER5, CMAHP, NXF3, TNNC2,
KRT23, ALOX5AP, S100A7, COG2, NKX2-1, ASCL1, CIAPIN1, TACSTD2, NFATC3, SLC27A2, SLC39A8, KDELR3, SLC1A1, CLIC3, SLC34A2, H2BC5, NR2F1, SRD5A1, TCTA, NAV2, UBE2L6, PODXL, SEC14L1, SULT1A1, CCN3,
KLK10, ERBB2, NRCAM, MAPK13, ANOS1, SQLE, HSPA8, SYT17, JUP, HERPUD1, CKM, NARF, ITGBL1, ANO1, CLU, NCALD, CFI, LYN, TNNI2, YTHDF1, MFHAS1, SORBS2, SLN, PIEZO2, CTSD,
ARG1, CYP27B1, IFI44, GGA2, PLXNA2, ATP6V0E1, AEBP1, HPGD, NPR3, DIPK1A, CEP57, SLC44A4, TAGLN, AMH, HERC5, PAEP, PLXNC1, ASXL2, MFAP3L, AAMDC, MAOB, NXN, SIX2, TDO2, PCSK1N,
CD44, EYA2, TTC9, CCNB2, PCTP, LRP4, VAV3, HMGCS1, TES, MMP13, NQO1, PERP, APOC1, TPP1, TBX2, SLIT2, MXD4, RAB11FIP1, SCARA3, SPR, S100A9, ABCG1, PTPN3, DCN, LPIN1,
TOR4A, LAMP1, PNMA2, HDAC9, PYCARD, BST2, NAGK, PDXDC1, CRIP1, ARHGAP29, TARP, SYNE1, UQCR10, EZR, GPRC5A, KCNJ15, KCNS3, IFITM2, VAMP2, BSPRY, SULT1A2, FCGBP, EMC6
